# GSE173873_2_v_3_stra8_mouse

Organism: Mus musculus (genes given as human orthologs)
Source: Harmonizome dataset RummaGEO Gene Perturbation Signatures
Set type: gene perturbation
Association: gene-gene perturbation associations by differential expression of genes across RNA-seq samples from NCBI GEO
Measurement: gene expression by RNA-seq

wt17 dmso replicate wt germ cell culture vs ko20 ra replicate stra8 ko germ cell culture (RummaGEO, )

Increased expression (205):
CDX1, MTOR, IRAG2, LGI3, ARHGEF10, TLCD3A, HOXB6, ANKRD23, EXTL1, ZBTB39, ACKR5, USP24, ACTL7B, BRINP2, SHISA5, ELOVL6, RPS6KA4, HOXB8, DRC11L, HOXB5, ACTBL2, COTL1, TCERG1L, CFL2, CAMK2N1,
OSER1, EIF3B, B4GALNT1, RGL3, U2AF1, TNFRSF25, SOWAHB, SRCIN1, GOT1, MLXIPL, MAB21L3, KIRREL2, CRHR1, NR6A1, SLX1A, PLAT, IGSF21, TLE6, HOXB1, ADGRA2, PIM1, SOX2, DTX1, ESRRA, ANXA11,
TSPAN9, MAP4K4, HVCN1, STOX1, KCNG1, PTF1A, SPEN, FAM171A1, CCDC180, HOXB4, AGBL5, TMOD3, ENPP4, CCDC85C, CFAP99, APOLD1, SEPTIN11, KIF19, PECAM1, FCER1G, AGPAT3, SEZ6, IGSF5, WDR91, SMAGP,
SRPK1, ILF2, OSBPL5, IRAK2, REC8, NFIX, HOXB13, AVEN, AGFG1, ANKRD39, PDE9A, UBE2H, CLN8, TLE5, ACACA, FNBP1, VSIR, RHOG, POU5F1, TMEM164, STARD7, GDAP1L1, GSC, CREG2, SLC46A2,
GUCY2C, CCDC42, ETNK2, VWA1, SCN2B, EFCC1, RAB11FIP5, RARG, KDM2B, CERK, UTP15, SEMA4A, LASP1, DENND3, GRAP2, COMP, IZUMO1R, CHGA, IMPDH1, MAT2A, PRKCH, BFSP1, SALL4, MPV17L2, C1QL4,
DHRS3, ANKRD28, DLGAP2, NPR1, RAB43, PAX7, CD19, CYP26C1, DENND10, SLCO2A1, NFYB, PPDPF, MSI1, SLAIN2, PRTN3, SRMS, CHST15, ALX4, TRIM24, CANT1, XPOT, HIF3A, INTS3, HOXB7, CORO1A,
CFAP92, TCOF1, ONECUT3, RETREG3, SLC7A2, NUPR1, SRC, SMG6, RARB, FNDC5, PIK3R6, NPHS1, LRP4, VSX2, ASB16, GFRA3, DPPA2, HR, KCTD14, ACP5, NID2, RASD1, AIFM2, ATP9A, NCOA3,
SLC8B1, FOLR1, WARS1, CCDC88B, TBATA, CDC25C, IQGAP3, DLGAP5, RBPMS, KNOP1, TPCN1, GREB1L, ALPL, RBKS, DNASE1L3, CYP26A1, CFAP74, SLC4A3, ARF4, LIPE, ATXN2, NECTIN1, ERAS, ZFYVE28, SLC12A7,
KDM3B, GALNT15, FGD3, SOS1, SLC9A5

Decreased expression (31):
- ABCA5 (ATP binding cassette subfamily A member 5)
- ADAM33 (ADAM metallopeptidase domain 33)
- AK9 (adenylate kinase 9)
- ARFGEF3 (ARFGEF family member 3)
- ARHGAP29 (Rho GTPase activating protein 29)
- ATP6V0B (ATPase H+ transporting V0 subunit b)
- C19orf18 (chromosome 19 open reading frame 18)
- COL2A1 (collagen type II alpha 1 chain)
- CXorf58 (chromosome X open reading frame 58)
- CYP2U1 (cytochrome P450 family 2 subfamily U member 1)
- FGA (fibrinogen alpha chain)
- FOXA2 (forkhead box A2)
- FREM1 (FRAS1 related extracellular matrix 1)
- GHDC (GH3 domain containing)
- GLMP (glycosylated lysosomal membrane protein)
- HLX (H2.0 like homeobox)
- HS3ST5 (heparan sulfate-glucosamine 3-sulfotransferase 5)
- IRF2BP2 (interferon regulatory factor 2 binding protein 2)
- MYPOP (Myb related transcription factor, partner of profilin)
- NEIL3 (nei like DNA glycosylase 3)
- PLK2 (polo like kinase 2)
- PTPRU (protein tyrosine phosphatase receptor type U)
- RET (ret proto-oncogene)
- RSPO2 (R-spondin 2)
- SIX1 (SIX homeobox 1)
- SYNE4 (spectrin repeat containing nuclear envelope family member 4)
- TNRC6B (trinucleotide repeat containing adaptor 6B)
- TOB1 (transducer of ERBB2, 1)
- TPP1 (tripeptidyl peptidase 1)
- WASF3 (WASP family member 3)
- ZHX2 (zinc fingers and homeoboxes 2)

Study: GSE173873
Link: https://rummageo.com/term-search?q=GSE173873
